Organism: Homo sapiens
Source: Harmonizome dataset LINCS L1000 CMAP Signatures of Differentially Expressed Genes for Small Molecules
Set type: small molecule perturbation
Association: gene-small molecule associations by differential expression of gene following small molecule perturbation
Measurement: gene expression by L1000 assay

Increased expression (4):
- FILIP1L (filamin A interacting protein 1 like)
- MYO6 (myosin VI)
- RAB11FIP1 (RAB11 family interacting protein 1)
- TIPARP (TCDD inducible poly(ADP-ribose) polymerase)

Decreased expression (6):
FABP7, CIAO3, CCND1, CD59, LTF, PSPH

Gene list: BRD-K18724229_-666_PC3_6.0_h_10.0_um
